Organism: Homo sapiens
Source: Enrichr library Sciplex Drug Perturbation Signatures 2025
Set type: genes differentially expressed after treatment with a drug or compound
Resource: https://jaspar.elixir.no/

Up-regulated or higher (500):
KIDINS220, TRIP11, PRDX5, LRSAM1, ZSWIM6, GPR39, RORA, METAP1D, GRAMD1A, MEGF9, ASAP1, ITPR2, VPS13C, LAPTM4B, DEAF1, MAGED2, PDLIM5, GALNT1, SGPP1, SRGN, SETX, AKAP12, SERINC3, VEZT, ZBTB20,
ITGB5, WNT7B, SQSTM1, TSKU, INVS, HIBCH, ATG7, UBE2H, EVPL, WWC2, MEF2D, FBXO38, EIF4G1, TMBIM6, ABTB3, GPR137B, RESF1, EIF4G3, ILF3, MDN1, ATAD1, FNDC3B, PTEN, MATN2, ATP2A2,
IGFBP3, HKDC1, RAP1A, PPIB, NT5C2, EXOC6B, CREBRF, CHORDC1, PAPPA, ZMAT3, PFKFB4, FAM107B, ARFGEF1, RBPMS, TXNRD1, CNTNAP3, RBM47, IGSF11, CRTAP, AGFG1, NCLN, SCD, RCOR1, ANO6, CDK12,
HSPA4L, PBX1, DSTYK, CLIP1, SHB, PHLDA3, BAZ2B, SLC38A7, ST8SIA4, FAM168A, PCCA, CLOCK, SMAD3, RBFOX3, RETSAT, CYB5B, POU2F1, FOXK1, GPC6, TNFRSF10B, POM121C, SLC4A2, RARS1, CD151, LGR4,
KRT8, CCDC91, LRRFIP1, ZNF573, FBXW7, COMT, RPS19, BSG, BOD1L1, BASP1, PTPRM, THSD4, RPL23A, PLEKHM1, GRN, ARHGAP32, SYAP1, UBA1, RPLP1, IQCJ-SCHIP1, CDPF1, SLC39A6, RYBP, ALDH3A1, IFT81,
GTF2IRD1, PDZD8, TTC1, GOLGA4, PTPN2, HADHA, ASCC3, SNX29, NFAT5, ZNF654, RPL18, GANAB, DMWD, SLC33A2, CYBA, PIAS2, USP9X, DSPP, ARSD, SCAP, PPM1H, ITPRIPL2, AEBP2, ENOX1, VMP1,
VBP1, AHCYL2, ROBO1, RBMS2, SLC7A5, IKBIP, APLP2, RB1CC1, TMEM87B, TCP11L1, UBAP1, RPS29, AHNAK2, ELMO1, STAT4, DIAPH2, LYST, MYO1E, MAML3, CHKA, ATP6V0A1, MMAB, ECPAS, HSP90AB1, MRTFA,
DLGAP3, GNB5, ANTXR1, EIF3I, POLR2L, BRWD3, CCDC80, HSPBP1, PROCR, UBL4A, ASTN2, CD81, RHOBTB1, CALR, CCAR1, PDGFD, ZFYVE16, PRICKLE1, ANXA13, NPEPPS, STAT1, PTGS2, PGRMC2, SLC7A11, PREPL,
HEATR5A, RHOBTB3, BABAM2, PLPP1, SEZ6L2, PITPNC1, SFMBT2, ACTN4, ACER2, CABYR, SLC35E3, NOVA1, ASCC1, KYNU, B4GALT5, BTBD9, NR3C1, ZFHX3, PLS3, SMIM14, SATB2, NLK, SRGAP1, CCNT1, CHD9,
RMND5A, POGZ, JAK1, SULF2, CEMIP, ACACA, MFHAS1, NUDT5, RTN4RL2, SNX2, MAP4K4, WNK1, EFNA5, RHOQ, GSTO1, FTH1, CTSL, RILPL1, DPEP2, PIBF1, RUSC2, SYT1, OSBPL1A, TSPAN31, KPNA1,
ENO1, PCM1, WDR73, EHD2, TM4SF20, LMTK2, PRSS23, TBC1D22B, H3-3B, PRKCH, SYNRG, RNF19A, STAT6, EIF3M, CLTB, ARL15, PCNP, STK38L, SKP1, AKR1A1, MYEOV, PRKCSH, LAMA4, CHD8, HECW1,
NINL, SH3BP4, RAB10, ITPRID2, XBP1, EPS8L2, CYRIB, PALLD, FBH1, RAB5C, FDXR, RTN4, NXN, ATXN1, ABCC1, CPEB2, SLC16A4, RAB1A, OSBPL8, MSI2, TNFRSF10D, GBE1, BCL2L1, GSK3B, TP63,
NSUN6, RPL36, MDM2, KRT7, ROCK1, SLC35D2, AUTS2, PSMC4, TAC4, PNPLA7, PHLDB2, PPP3CB, FMNL2, POLH, UBR2, SLC25A3, GCNT3, CSNK2A2, BUD23, PRKCZ, TNRC6B, MAP3K14, ERC2, TMOD3, FBLIM1,
ANXA2, MGAT5, TBC1D5, STX18, GART, PTPRJ, MEF2A, PLK2, TGFBR3, ELMOD3, CCND3, GSTP1, STRBP, SMARCA5, ATG9A, TYW1, PLXNB2, PDIA6, RPL13A, TOM1L2, MCFD2, PCLO, GPX2, MIA3, DNMT3A,
CHST11, MLLT3, PWWP2A, IGF1R, MYOF, GIPC1, FAT1, RPL35A, EPHB4, LIMA1, FBXW8, CAMK2D, SPECC1, SPG7, SPG21, PRKAR1A, S100A6, CLU, CAVIN1, MAN1B1, ANXA4, S100A10, FTL, TCEA1, TIGAR,
NRP2, TCF7L2, KDM4B, ATP8B1, TRIO, HHAT, RPS17, CUL4B, NCOA3, LITAF, RPS3, RPS14, GLIS3, HMGCS1, TRIM56, SMOX, AKAP13, NDUFAF6, WWC1, ALDH1A1, GCNT2, ZHX2, GULP1, CD63, MISP,
HSP90B1, IER3, ZFAND5, KIFAP3, DOCK5, EIF4EBP1, HMGA1, P3H4, TALDO1, LAMTOR4, RPL8, RAI14, KDM3B, PXDN, CDKL5, TKT, AKR1C1, SUMF2, PIP5K1A, LINGO2, AGPAT5, NTN4, KRT18, ITGA3, ARMH1,
FKBP8, HSD17B12, GLB1, MYCBP2, N4BP2L2, TXN2, DENND5B, SGCD, SELENOF, TASOR2, SIRT2, ATP5MF, ACBD6, COL5A2, LMAN1, GCLM, DTD1, COL4A4, PDXK, STAT3, LIMD1, TNS3, SESN2, KRT81, ZC3H14,
GOLM1, HIF1A, ADAM9, TM4SF1, GEMIN5, DENND4C, CEP85L, IGFBP4, CANX, CIZ1, DNM2, UBE2G1, ARHGEF3, TRIM16, RPS27L, RCN1, NUAK2, MYO1B, FILIP1, AHNAK, CAPNS1, HSD17B14, ALCAM, SLC3A2, PAN3,
CEMIP2, SEC31A, MAP3K13, HSPA5, TRNP1, MAST4, NBDY, STT3B, SACK1H, CMIP, CYP4F3, SPTBN1, ZMYND8, FRMD5, CDK4, STX8, TRIML2, PLXNB1, EDARADD, PDK4, ENOSF1, MLEC, EIF2S3, RGS20, LMCD1

Down-regulated or lower (499):
PHGDH, NDUFS8, CNTNAP3B, GPATCH8, DCBLD2, TUBA1B, WAC, ASAP2, NUFIP2, GAPDH, HNRNPA2B1, NCEH1, TMEM87A, DNAJC1, CENPF, BMPR1B, BRCC3, JMJD1C, UBA2, SETBP1, LDLRAD3, ANKRD27, CCT5, PDE4B, UBE2D3,
CCT4, NRP1, MMS22L, SKA2, SLC23A1, DNAJC11, TPD52, FRMD3, PTGES2, MAP3K20, SBNO1, BMERB1, PLCB4, AKAP9, PLAUR, UGGT1, HACD3, APP, SLC25A2, FANCD2, BAZ1B, TPT1, VAV3, B4GALT1, NRF1,
FARP1, QRICH1, MAP4, KIF11, SOS1, TCF12, TNPO1, BRI3BP, GNPDA1, CBX5, PABPC1, LMBR1, CNOT10, NSD2, ARID2, FBXL17, ACSL3, SEPTIN9, RFWD3, PMEPA1, ARHGAP5, EVA1C, TTC3, MRPL13, NUP210,
TMPO, SVIL, PLCE1, NPLOC4, NUP160, SMC4, SLC41A2, ADAR, NCAPG2, GCLC, PSME4, LAMB1, GEN1, RAD18, PTK2, ATAD2, DIAPH3, DTL, VPS13B, NUP153, RAB33B, DCAF7, PCDHB16, GLO1, PEAK1,
COMMD1, IPO9, BRCA2, BAIAP2L1, SETD5, VKORC1L1, TBC1D8, MCM4, FGA, PLEKHA5, KIAA1958, UACA, CAMKMT, KPNA2, POLA1, PKP4, SLC25A21, NCOA2, CACNA2D1, EIF3H, CDK19, MED15, LIMCH1, WDFY3, RAD51B,
ASPM, TUBB, EPRS1, TRAP1, LRP11, ETFA, LARGE1, CKAP4, PTGR1, RNF10, ZFR, PDIA4, MCM10, CKAP5, PTPRF, ZRANB3, CNNM2, PRKCE, EIF4B, BICC1, PHIP, THRB, RSF1, SLTM, RANBP17,
NEO1, SEPTIN11, CDK5RAP2, DDX56, SMG6, ANKIB1, CST3, HSD17B11, PDE7A, SND1, HDAC4, NFIB, PPIG, PPP4R1, HLCS, VPS13A, ANP32B, PRR12, KDM2A, OPHN1, PAFAH1B1, NOP58, RBBP4, AKR1B10, ARRB1,
FOXM1, HSPD1, GLG1, ARHGEF28, WWTR1, OSBPL10, CSE1L, LRRK2, NUP98, EDN1, REPS1, RPL5, NUP205, ADAM17, KIF13A, SAMD8, PDE10A, CA12, NUSAP1, LRRFIP2, USP45, MLLT10, ARHGAP21, ECT2, NSRP1,
GMPS, PER2, EZH2, LRPPRC, MAD1L1, MKI67, TOP2A, PRDX1, RALGPS2, ZFAND3, FANCI, CCDC138, PRELID2, IRS2, CUX1, VASP, RBM39, KIF18B, GINS1, MYO19, CNTN1, MAPK8, HIPK2, SLC12A2, PDE3A,
RPH3AL, AGO2, PRPF38B, LPP, PPHLN1, FN1, CCDC14, SERPINA2, KTN1, LSM14A, PPP6R3, GABRB3, XRCC6, STIL, SPNS1, POLE, KAT6B, UBE3C, RBL1, ATP1B3, MYO5A, KPNB1, ERC1, TUBGCP5, PLEKHA6,
DNPEP, MTUS1, CSGALNACT1, HSP90AA1, SPIRE1, MPHOSPH10, UBE2K, RABL6, XPO1, SAE1, TRPC1, ZNF367, STAT5B, LMNB1, NUCKS1, PRRC2C, ARHGAP11B, URI1, OGA, VIRMA, LARP4B, NOL11, HACD2, IFT88, RNASE12,
MIPOL1, ARHGAP26, PUM1, CACNA1D, FLVCR1, HSPA9, XRN2, LRBA, RDX, CHD1L, FUS, TNFAIP8, FCGBP, MYO1D, BRIP1, ATXN2, HNRNPUL1, XRCC5, PCSK5, AK1, VRK2, DDX6, CP, CENPP, KIF13B,
ELF2, RSPO3, NOL10, TRA2A, GRID1, KATNIP, ACTG1, PHB2, NEK7, PPM1G, CTDSPL2, PSMD12, DHDDS, TAF15, ST6GAL2, CASP8AP2, QSER1, SPRED2, CALM1, NETO2, UBE2R2, PRC1, RPL19, KLF3, RPAP2,
CSTPP1, NR6A1, MALT1, BCAS3, FAF1, KIF14, PHTF2, RSBN1L, GPRIN3, OLA1, CLINT1, ARIH1, PSMD14, MARK3, RAP1GAP2, RRAS2, WDHD1, KANSL1, RASAL2, CRK, PBX3, KIF16B, LRIF1, HERC4, PTPN12,
SMYD3, STAG2, TPM4, GGNBP2, TPX2, LRP6, SLC35F3, SFXN5, ZNF331, UBE2E2, AGAP1, NCOR1, ELF3, MAPK1IP1L, TOPBP1, STRN3, RRP12, CDC42SE2, SFT2D2, TCF25, MIS18BP1, NUP107, TGOLN2, SHANK2, NOSTRIN,
WDR62, ARHGAP35, SLC9A7, ANP32A, ZBTB7A, ENAH, PDE8A, WWOX, SDCCAG8, RNASE1, ECE1, MIA2, PPP6R2, BRCA1, CUEDC1, TJP1, ATAD5, NPAS2, FOSL1, PRR11, EHBP1, THOC2, FANCA, DPY19L3, ABCC2,
C2CD5, STAU2, MBTPS2, NFATC2IP, SRSF4, IGF2BP3, MAST2, NEIL3, MSH2, TRIM28, ANLN, ANXA1, IREB2, MLPH, FBXO17, SRRM2, AGO3, PCNX2, MLXIP, WDR12, CDKAL1, CDC27, CENPK, GPCPD1, VTI1A,
ANKRD17, ST3GAL2, COA1, TRAPPC9, PIK3C2A, GPD2, HOMER2, VDAC1, CAMK1D, CORO1C, PRKDC, GLYR1, TASP1, RPS6, PAQR5, NUP93, NR1D2, MUC5B, SERINC5, POLR1A, ROCK2, RND1, COX8A, METTL16, MELK,
SLC19A1, PSD3, SLC35F5, BIRC6, VPS13D, NAA15, AKAP10, YWHAE, KMT5B, ATL2, EXT1, KANK1, NSMCE2, HNRNPL, MPZL1, MASTL, AP3B1, EZR, KNTC1, ARMH3, CAPRIN1, RHOA, TTC28, CAMK2N1, TACC1,
ZNF652, INTS7, ABCC3, RBM6, HELLS, PLEKHH2, PLCXD3, TNRC6A, PAWR, MYO5C, DNAJC5, GOLPH3, IQCB1, SH3RF1, USP47, NTRK3, HM13, ASH1L, P4HA1, CTBP2, MAGT1, SMURF2, CERS6, MUC5AC

Set: A549 ALISERTIB 1ΜM 24H
